Organism: Homo sapiens
Source: Enrichr library LINCS L1000 Chem Pert Consensus Sigs
Set type: genes differentially expressed after treatment with a drug or compound
Resource: https://maayanlab.cloud/sigcom-lincs/#/Download

Up-regulated or higher (248):
AACS ACP5 ACSL1 AHNAK AKAP12 ALDOC AMACR ANKRD10 APOE APOLD1 AREG ARG2 ARHGEF7 ARL4C ASCL1 BHLHE40 BICD2 BNIP3L CASP10 CCN3 CCNG2 CD55 CD9 CDA CDC42EP4
CDH1 CHRDL1 CLCN3 CLDN3 CLDN4 CLDN7 CLDN8 CLDND1 CNN3 COCH COL14A1 COXFA4L2 CRCT1 CRK CSGALNACT1 CSTB CTBP2 CTSH CTSV CYFIP2 DDR1 DEFB1 DEFB4A DEGS1 DSG1
DUSP5 E2F2 EDNRB EFNB3 EHD3 EMP1 ENAH ENO2 EPB41L3 EPCAM EPHA3 ERBB3 ERG ESR1 EZR F2RL1 FABP7 FAM131A FASN FKBP1B FRZB FSD1 FUCA1 GAB2 GALNT3
GAS7 GCA GMFB GNPTAB GPRC5B GPX3 GREB1 GSTM3 HMGA2 HS3ST1 HSD17B4 HSPB8 ID4 IGF2BP3 IL11 IMPA2 INSIG1 ITFG1 ITGA7 ITGB7 ITM2C JUND KANK1 KCTD12 KDM3A
KIF13B KIF5C KLK11 KLK12 KLK5 KLK7 KRT19 LDLR LGALS3 LYN MAGEA3 MAGEA6 MAN2A1 MAP4K3 MAP7 MAPT MBP MCAM MCTP1 MCUB MERTK MRPS30 MSMO1 MUC1 MYCL
MYH11 MYO6 MYOF NAMPT NDRG1 NDRG4 NKG7 NOTCH2 NOTCH2NLA NOTCH3 NPAS2 NPC1 NPC2 NPY1R NTAN1 NTRK2 OPN3 PALLD PALM PANK3 PDE9A PDK1 PDZK1 PDZK1IP1 PELI1
PFKFB3 PIP PLAAT3 PLP1 PLPP2 PLTP PMEL PMEPA1 PNMA1 PPP1R26 PRKAG2 PRSS8 QPCT RAB11FIP1 RAB38 RAB40B RAB5B RAB9A RAP1GAP RAP2B RBM47 RGS5 RHCG RHOB RNASET2
RRAGD RUFY3 S100A12 S100A7 SATB2 SC5D SCD SCGB2A2 SCN3A SEC14L1 SECISBP2L SEMA4D SERINC1 SERINC5 SERPINB3 SERPINB4 SFRP1 SFRP4 SGK1 SH3GLB2 SH3YL1 SHTN1 SIAH2 SINHCAF SLC16A5
SLC19A2 SLC1A1 SLC1A4 SLC39A6 SLCO4A1 SMPDL3A SORD SORL1 SOX17 SPAG4 SPINT1 SPINT2 SQLE SST STC1 STX3 STX7 SULT1C2 SYNGR2 TACC1 TACSTD2 TBL1XR1 TBX2 TFF1 TFPI
TGFBR3 TGM2 THAP11 TM4SF1 TMPRSS11E TNNT1 TPD52 TRAPPC6A TSC22D1 TSC22D2 TSPAN13 TTC39A UCHL1 UGCG UGDH UGT8 VLDLR VPS35 WDR45B WIPI1 WLS ZBTB18 ZNF165

Down-regulated or lower (244):
GADD45A, HBB, LY6E, TRIM22, GOLT1B, GABRE, IFRD1, PRMT1, SSBP2, CHI3L1, IL1R1, CXCL2, BTG3, TAGLN, IFI44, MXRA5, IRF1, SYNJ1, PRPS1, MEIS2, DDX3Y, AKR1C1, ROGDI, MYBL1, AKR1C2,
HMGN5, CPE, THBS1, LAMB1, RBP1, CFB, NRP1, DDB2, MX1, A2M, VSNL1, ACTA2, CD83, FOCAD, DNAJA1, ECM1, ZEB1, GMDS, APEX1, LMO3, SELENBP1, CEMIP, NINJ1, NREP, POSTN,
FABP1, ALDH3A2, CKAP4, SNAP25, CBR3, KRT5, PITX1, KDM5D, MUC5B, PDE4B, PSG5, ROBO1, OXA1L, SELL, ISLR, RWDD2B, SMAD1, SV2B, CXCL1, IFITM3, NEFH, SNAI2, CHMP4A, ID3, NDUFA9,
RRS1, TRA2B, EIF1AY, HNRNPM, DLD, MMP3, ZFPM2, RUBCNL, ODC1, CIAO3, ACP2, BPI, IL6ST, ZNF266, SLC39A14, BCAR3, GATA2, DNAJA3, DKK1, COL3A1, MAOB, NUAK1, FANCI, CTSG, RANBP1,
CSTA, HNRNPH3, SRGN, SLC47A1, ELOVL2, RCAN2, KIF15, PRKCQ, MYO1B, PPP1R13B, DDX39A, HTRA1, ID1, TAF9B, LYRM4, ETV1, TWIST1, LEF1, ASRGL1, PBLD, PEG3, COBLL1, AQP3, GOT1, AUTS2,
PLAC8, ANPEP, MLH1, ATF4, BASP1, TIMP3, COL4A5, C3, FBN2, PDGFC, ZWINT, CAMK2N1, NGRN, WDR73, CREB3L1, PTP4A1, PRKACB, ACTN1, XAF1, CXCL10, ADH5, AKAP1, MRPS11, LIMA1, DUSP2,
FLRT3, CXCL6, PRR15L, XPC, FGF1, IFIT1, WNT5B, GTPBP8, BCAT1, UPF3B, SLC2A5, CA2, ANXA1, CREB1, CHAC1, ANTXR1, IKBKE, EDN1, CXCL12, PRR4, SAXO6, CDKN2C, FAS, TESC, LGALS9,
LMO4, NELL2, PCNA, MAF, MAGOHB, FBN1, MTRR, RGCC, LSM5, NME1, LTB, FSCN1, CD3D, MMP1, FST, HBD, ABCC3, TBX3, DLC1, RFTN1, PSMA7, RPS27L, RYR3, PCSK1, THY1,
MKKS, NSA2, MRC2, ASCC3, NUPR1, AK1, BEX3, MEIS1, PEX11A, SERPINH1, NQO1, DDIT3, VPS72, NSG2, ANGPT1, S100A8, ZNF91, CDC20, LTF, IGFBP3, COL5A1, CHGB, IFRD2, CD69, ZIC1,
S100P, NNMT, HIRA, TENT5A, WNT5A, INA, RPS4Y1, ATP2B2, LAMP3, TRAM1, LYZ, STMN2, CD52, RSAD2, CALD1, GAS1, CLC, RRBP1, ITPKB

Gene list: Amphotericin
